Organism: Rattus norvegicus
Source: Enrichr library DrugMatrix
Set type: genes differentially expressed in rat or human cells and tissues after a compound
Resource: https://ntp.niehs.nih.gov/drugmatrix/

Up-regulated or higher (296):
Rhoc, Clybl, Gypc, Nptxr, Mfn2, Lamp1, Mgat3, Gp5, Il10ra, Ppp1r18, Maf1, Tmem176a, Map4k2, Ncln, Shmt2, Ebf3, Asxl1, Arhgap8, Cish, Numb, Atp5mc2, Triobp, Tk1, Gda, Mmp9,
Adra1b, Cabin1, Map4k3, Ghdc, Ubqln4, Dync1li2, Hcfc1r1, Abcb10, Gapvd1, Rmnd5a, Orm1, Pgap6, Gata1, Hbs1l, Ptprj, Ddx1, Pkd2, Rrp7a, Rps10, Isca2, Sdf2l1, Zranb2, Pycard, Kcna2, Cited4,
S100a4, Glmp, Slc25a33, Pfkl, S100b, Or1e35b, Hspa5, Lsp1, Usp5, Map2k5, Ucp2, Ampd2, Itm2c, Cndp1, LOC100125365, Git2, Pik3cd, Cxhxorf38, Itgb1bp1, Lrba, Nlgn2, Lrrfip2, Psmc4, Slc14a1, Arap1,
Sbk1, Smco4, Tnfsf12, Trak2, Dhrs1, Prpsap2, Iqgap3, Pola2, Fgl2, Cd320, Prr14, Ppp1r9b, Tfdp1, Gtpbp2, Mpst, Akr1a1, Pom121, Rexo2, Daam1, C1qb, Npy, Sdhb, Mob2, Gsta2, Nrbp1,
Pip5k1c, Cnpy3, Prf1, Mgat1, Trnt1, Pcyt1a, Klf7, Btf3, Ldha, Cyp2c22, F5, Pnp, Tmem41a, Rpl39, Ltb4r, Katnbl1, Sae1, Slc6a18, Alox5ap, Rasa3, Exoc3l4, Nedd4, Pklr, Arf5, Nr0b1,
Septin5, Prg2, Mbd3, Anapc2, Smad5, Thpol1, Rai14, Pabir1, Npc2, Kel, Tmem158, Serpini2, Zfp422, Psmd13, Srsf5, Fam76a, Banf1, Tpm2, Usp2, Grn, Vps29, Tmpo, Kifc1, Vps51, Numa1,
Ezh1, Acta1, Polr2i, Gldc, Baat, Nkg7, Setd1a, Bcas2, Tln1, Kdelr1, Copb2, Kmt2b, Nme1, Gstt3, Tyrobp, Mgst1, Fth1, Gpx3, Ndufs7, Isyna1, Nfe2l2, Ddx27, Neu2, Stmp1, Atp1a3,
Ptgds, Ccr5, Pla1a, Gtf3c2, Sumo3, Sec31a, Bsg, Pld2, Hal, Flna, Scn4a, Slc66a2, Cyb561a3, Kti12, Rapsn, Spc24, Mrps24, Dohh, Hmox1, Eif3g, Scamp2, Jkamp, Lzts2, Oser1, Sars1,
Stx1b, Emc6, Creg1, Fermt3, Asic3, Igfbp5, Zeb1, Tmem223, Tubb4b, RGD1561181, Abhd8, Kcnn4, Anapc15, Atp5f1d, Cyp1a1, Ncoa3, LOC366772, Hrg, Tarbp2, Unc119, Lcn2, Pcna, Cxcl12, Tmem256, Otud3,
Dpf1, Faap24, Sert1, Puf60, Polr2c, Selenop, Minpp1, Tbc1d2b, Rabl6, Cbln2, Ccng1, Cavin2, Ypel3, Khk, Coa5, Fn3k, Rbpms2, Padi3, Tnf, Msrb1, Cox18, Dapk1, Alad, Manbal, Mag,
Slc7a7, Spon2, Zranb3, Ptpa, Gss, Nudt21, Rps15, Rps3a, Mvk, Sparc, Ibsp, Serpina3m, Adora3, Rgr, Ncaph2, Capn15, Myh9, Slpi, C1qc, Ppp4r3a, Csrp1, Prelid1, Taldo1, Lage3, Psmd3,
ARD1, Esam, Ctdsp1, Gstp1, Mrps5, Psmb3, Alpk3, Scmh1, Plac8, Tmem14c, Tuba1b, Lgals3bp, Echdc2, Rnls, Dpm2, Or7a38e, Samm50, Copz1, Deaf1, Polr2f, Atp2b1

Down-regulated or lower (304):
Acta2, Psma6, Thada, Cox7b, Ccna2, Rpia, Pacc1, Syvn1, Rps20, Pcbp1, Zc3h15-ps3, Cltc, Eef1g, Mthfd2, Usp14, Atp6ap2, Selenof, Ndufa3, Dynll1, Atp5f1c, Lsm5, Col10a1, Tnfsf13, Akap17a, Ccz1,
Gpnmb, Cr1l, Chd4, Tardbp, C1qbp, Jagn1, Esd, Ube2j2, Jchain, Gspt1, Tpt1, Vim, Sypl1, Rrm1, Pgam1, Bcap31, Pts, Zfp638, Hnrnpk, Cdc42ep3, Pnrc1, Lsm12, Pdia3, Anp32e, Snx5,
Tmcc2, Cdca4, Lig4, Snx3, Pnrc2, Nfe2, Alox15, Prdx2, Topbp1, Tmed9, Ankrd13c, H2ax, Krcc1, Clk4, Uqcrh, Hnrnpf, Dstn, Bud31, Hmbs, Cbfb, Top1, Macroh2a1, Hspe1, Ncapd2, Cpeb4,
Snx2, Cul3, Rnf10, Tmem11, Rbis, Eif5, Arhgap11a, Ddx54, Rsl1d1, Chchd3, Stt3b, Eif4a1, Psma4, Ifrd1, Npm1, Lsm14a, Tmem183a, Lyz2, Cdv3l1, Psmb4, Bzw1, Lcp1, Ybx3, Gpcpd1, Tcp11l2,
Canx, Sdf4, Atp5f1a, Ywhah, Usp33, Akt1, Zfand6, Uba2, Ppp1cb, Arf4, Kdelr2, Dnaja2, Ube2b, Cd53, Nop58, Rpl13a, Vdac3, Prpf38b, Ran, Ciao2b, Ndel1, Srsf11, Cycs, Ddx42, Ddx39a,
Tfrc, Atp5pb, Rack1, Txn1, Tmod3, Cdk1, Cxxc5, Ewsr1, Alas2, B3GNT1, Cd74, Snrnp27, Racgap1, Calm3, Hmgb1, Zfp36l1, Park7, Rpl6, Hp1bp3, Mki67, Eif5b-ps1, Fundc1, Phb2, Rps5, Rpl10,
Cfl1, Mdh2, Etnk1, Slc30a9, Nxt1, Coxfa4l3, Rpl12, Ap1s2, Snw1, Rps8, Rpl29, Stradb, HIAT1, Eef1b2, Rbm39, Ptcd3, Prph, Gch1, Cd36, Mmp14, Cic, Eif4e, Xpo1, Tacr1, Rab27a,
Ubl3, Polr2g, Serbp1, Hmgb2, Txnip, Snrpb, Uhrf2, Anxa1, Tram1, Wdr1, Fcmr, Vdac2, Cdk11bl1, Tacc3, Prpf39, Sdcbp, Ceacam1, Rsad2, Chmp5, Dnajc8, Cnn2, Ndufb7, Stard7, Hmgn1, Memo1,
Rab5if, Tspan3, Srgn, Slc7a9, Morc3, Gripap1, Gpbp1, Casp2, Popdc2, Commd8, Glcci1, Snrpel1, Immt, Clta, Msl1, Tsc22d4, Bst1, Cks2, Btg2, Ranbp9, Ncbp1, Eif3h, Sec11a, Mrps11, Gmfg,
LOC685548, Gclm, Ndufa5, Ldhal1, Plcl2, RBMXRT, Hp, Cdkn2c, Cdc42, Cenpt, S100a9, Mkrn1, Acyp1, Kmt2c, Rpl32, LOC120102456, Psma5, Ndufb5, Msl2, Rps19, Fech, Skap2, Ltap1, Rbm10, Rpsa,
Smox, Rfc1, Urod, Dync1i2, Rpl35a, Nup107, Arhgdib, Zup1, Uqcrc2, Ca2, Emb, Stmn1, Glul, Arl2bp, Rnps1, Cd63, Tmed2, Nme2, Ankrd10, Calm2, Ccni, Sesn1, Dnajc9, Atp6v1a, Son,
Sod1, Arl8b, Tbce, Cdc50a, Ctse, Ptpn6, Ahcy, Ndufv2, Smap2, Sfpq, Rps7-ps20, Mier1, Rbbp7, Rpl23, Itpa, Sub1, Cd37, Hnrnpm, Trim27, Carhsp1, Rnf130, Rab6a, Arl5c, Bpgm, Trappc13,
Bzw2, Usp1, Xpo7, Selenoh

Set: NN-Dimethylformamide-140 mg/kg in Saline-Rat-Bone marrow-3d
